FHAD1
Homo sapiens, Harmonizome dataset LINCS L1000 CMAP CRISPR Knockout Consensus Signatures

forkhead associated phosphopeptide binding domain 1 (NCBI Entrez Gene Database, 114827)

Link: https://ncbi.nlm.nih.gov/gene/114827
Set type: gene perturbation
Association: gene-gene associations by differential expression of gene A following perturbation of gene B
Measurement: gene expression by L1000 assay

Increased expression (250):
RPS4Y1, IGFBP2, TFPI2, TXNDC9, AQP3, OLFM4, IFITM1, CD9, MSMB, FOXG1, SIRT3, SCNN1A, STEAP1, PCNA, LTB, DACH1, SERPINA1, LEF1, TGFBI, KRT15, SELENBP1, DHRS11, ARID4A, NNMT, MMP10,
MT1H, LCK, SCGB1A1, MT1G, KRT5, ACP5, KLK2, ARG2, PCK1, TRAPPC3, EIF1AY, A2M, KLK3, MMP7, RUBCNL, SLC44A4, MT1E, NPY1R, RNF167, TM4SF1, TFF1, WIF1, CXCL6, SDHAF3, MUC2,
MT1HL1, SLC22A4, COPS7A, FABP1, ALOX5, CD3D, VCAM1, CYTL1, CDH1, SEMA4C, HEY1, MT1F, SLC3A1, EEF1D, CETN2, SEPTIN9, CEACAM7, TUBA1A, ACP3, MT1X, CX3CL1, POU4F1, DIRAS3, FZD10, CLCA1,
SRGN, ID1, MAP2K6, AGTR1, CDH2, CLCA4, BIRC2, SERPINB6, SLC26A3, WFDC2, EVA1B, PCP4, ANG, TMX4, NEK2, IFITM3, BUD23, TPM2, ANPEP, CD59, ARL3, SNRPB, LDLRAD4, NKX3-1, UBR7,
CHKB, TBL1X, PSMB3, KRT18, MAP4K4, MBOAT7, CXCL14, COX7A2L, KRT20, NPTX2, MAL, GINS2, ATP5MC2, CXADR, CAMK2N1, QPCT, TSC22D1, NSDHL, GRIA2, NTS, ERGIC3, TFF3, FAM171A1, PCCA, CACNA2D2,
FGFR1, CDC42EP4, GSTT1, PDK4, TCF7, CALML4, LBH, CANT1, IFITM2, ADAMTS3, SLC47A1, CREB3L1, DNAJC12, RLN2, NEFH, VDAC1, NPM3, PMEPA1, SNCAIP, LPAR6, SERPINB9, TCL1A, AMACR, IGFBP4, CXCL1,
MCOLN1, PDLIM4, SIGIRR, CRYM, MYCL, SORBS2, CYP3A5, C11orf71, EPHB2, FKBP10, ICOS, IL2RB, PITX3, EDN3, RAI14, RGS10, ADIRF, PDGFA, TASP1, PEX5, IMPDH2, NPY, VEGFA, ACAA2, CEACAM5,
PFN1, MS4A1, CCNB2, ECI2, TUBB2A, ZG16, LGALS3, FBXO3, HMGB3, ELAPOR1, TMEM158, ID3, TCTA, NOX1, SEPTIN10, MPP1, LRRC17, KDM5D, DNALI1, PSMB8, SPINK4, BPGM, PKIA, ESR1, TBX3,
MEAF6, NMT2, TCIM, PON2, PCGF2, LACTB2, TADA2A, KRT13, PSMD3, DHRS7, PTP4A2, DNASE1L3, PSME1, RETREG1, PCSK1, PRKCQ, SUOX, MT2A, ARMCX2, ITGAE, SLC27A5, RARRES1, F3, PSMD13, NPC2,
RBMX, ACADSB, ZNF329, NBL1, CDC45, SCAND1, TM9SF3, REPIN1, RAB13, CD151, SHROOM2, SEC14L2, LASP1, ATP1A2, ANXA11, CXCL8, ZNF432, JCHAIN, CA12, CD3E, NES, SLC25A13, FBL, PTN, PUF60

Decreased expression (250):
FABP4, MFAP5, CLEC2B, S100A8, PLXNC1, GCH1, HACD3, ZFPM2, TIMP3, SFRP4, XIC, CASP10, DCN, CA2, DAPK1, ANXA3, MAFB, FBN1, DNAJA3, PBX3, ZMIZ1, GSTM3, PALLD, LOX, CD163,
SLC39A14, CTSK, NBPF10, PMP22, MYRF, SNAI2, YTHDF1, CXCL12, PDGFRA, PTGIS, CTSG, ASPN, ITGAM, KPNB1, ANK2, GAS1, S100A9, ADH1B, SPINK2, PPIF, CRISP3, PTGER4, HMGCS1, CXCL10, MFAP3L,
ATF3, HSPB8, CADM1, SERPINB8, LAPTM4B, THBS2, TENT5A, FNBP1, F13A1, PDGFRL, GPNMB, CLIC3, CILP, NOTCH2NLA, ZNF512B, PPL, CD36, PMM2, SERPINB2, COL11A1, DMXL2, VNN1, TASOR2, OLFML2A, CEL,
GPATCH8, AHCYL1, COL10A1, DSP, RPS6KB1, SLC38A1, PNMA2, SMYD3, MN1, LPIN1, FAM30A, HOMER3, MS4A4A, HTR2B, CCL8, RHOF, PEG3, CSDE1, MICALL1, SLC7A7, GREM1, SRPX, AIM2, PFKP, ABLIM1,
EEF1A2, VCAN, WSB1, STK10, RTN2, ADAMTS5, CDA, DKK1, CHST15, VSIG4, CPVL, CX3CR1, FEZ1, GATM, NCF2, ANXA10, FLNB, ITGB2, IL1RN, ADAM10, IGF2BP3, LAMA2, DPYSL2, ARG1, LOC105375355,
MBL2, TNFSF9, CALML5, ANKRD10, RECK, NACC2, IL18, C7, AHR, TNIK, BEX3, ECM2, FGL2, ALCAM, SAMHD1, ADCY9, WASHC4, VCL, DHRS2, HEG1, CDH11, RC3H2, SULF1, HERC5, SFRP1,
CELF2, KCTD12, AHNAK2, GUCY1A1, RNASE3, RRAGD, KLF2, CCN5, KLF4, RIOX2, DYNLL1, NRN1, COL14A1, DLG1, CPE, SCGB1D2, ANXA4, DUSP7, RNASE2, CMAHP, GATA6, STUB1, RUNX1, RDX, GEM,
ENAH, KCNAB2, ADAMTS1, PIEZO2, PDZD2, AKR1C3, MAP7, FRS2, TDO2, RHOD, CHST12, RAB29, SVIL, SCPEP1, TNS3, COL15A1, TLE4, FRY, NXN, MAP4K5, GOLGA8H, F2RL1, GAS7, TSC22D2, ZNF281,
TFRC, FILIP1L, EPPK1, ARHGAP29, SCUBE2, BAG2, L1CAM, ADAM12, TNFSF4, TGFBR3, CD14, IRS1, MS4A6A, ANGPTL2, ADCY7, HSPA4L, DIAPH2, ATP2B4, RXRA, DNAJC13, APBB2, PDP1, PANK3, TPM4, ENC1,
GLDC, ACSL1, HACD1, FN1, SLC38A2, FBP1, FLRT2, AP1S2, S100P, OLFML1, RIPK2, ADARB1, NDUFC1, COL5A1, KYNU, COLEC12, PLXDC1, HOMER1, SPP1, GOLGA8A, WASF3, RBMS1, NXF3, TYMP, LARP1
